Organism: Homo sapiens
Source: Enrichr library LINCS L1000 Chem Pert Consensus Sigs
Set type: genes differentially expressed after treatment with a drug or compound
Resource: https://maayanlab.cloud/sigcom-lincs/#/Download

Up-regulated or higher (247):
ABHD17A, ABHD6, AKAP10, ALDH5A1, ALOX5, ANO1, ANXA6, AP1S1, ARG1, ASAP1, ATP6V1H, AXL, BAX, BAZ1B, BCHE, BDNF, BGN, BPI, CAMP, CASP2, CD200, CD52, CD74, CDKN1B, CEACAM1,
CEACAM6, CEACAM8, CENPE, CES1, CHIC2, CHIT1, CIAO3, CIAPIN1, CLCA1, CLDN1, CLEC2B, CNN1, CNN3, CNOT4, COL4A2, COL5A1, COL5A2, COL6A1, COL6A2, CORO1A, CREBBP, CRELD2, CRIP1, CRK, CSRP2,
CST7, CUX1, CUX2, CX3CR1, CXCL1, CXCL8, CYP4B1, CYTL1, DCBLD2, DCHS1, DEFA4, DFFA, DLD, DMBT1, DNAJA3, DNAJC7, DUSP6, EBP, EIF5, EMP2, ENC1, EPHB2, EPX, ERP44, ETNPPL,
FABP1, FCGR3B, FERMT1, FGFR1, FHOD3, FJX1, FLNA, FLRT2, G0S2, G3BP1, GALNT6, GJA1, GLA, HILPDA, HIRA, HMG20B, HMGCS1, HNRNPD, HOMER1, HOXA1, HSPA1A, HSPH1, HTRA1, ID1, ID3,
ID4, IDI1, IFI16, IFI6, IFIT1, IFRD2, IGFBP5, IL27RA, IRS1, ISG15, ITGA6, ITM2C, ITPKB, JMJD6, KCNJ15, KDM5D, KIAA0753, KIF23, LDHB, LEF1, LIPG, LMO3, LOXL2, LRP4, LRP8,
LRRC17, LSM1, LST1, LTB, LYPD1, MAST3, MDK, MECOM, MFSD12, MICAL2, MMP16, MMP8, MMP9, MOAP1, MOB4, MSMO1, MYH10, MYH11, MYO1B, NDUFA8, NFATC3, NGRN, NME4, NOSIP, NPIPB3,
NR4A2, NUDCD3, NUDT11, NUTF2, NXN, ODC1, OGFOD1, OLFM1, OLFM4, OLFML3, OSER1, P3H2, PAGE4, PDAP1, PFKFB3, PFN2, PGLYRP1, PHLDA1, PLPBP, PLXNA1, PNPLA3, POLE3, PPP1R10, PPP3R1, PPT1,
PRDX2, PRKCQ, PRPF4, PSMC2, PSMG1, PTCH1, PTPRG, R3HDM4, RAB15, RAMP1, RETN, RHBDF2, RHOB, RIN3, ROBO1, RPA3, RPS4Y1, RUVBL1, S100A12, SALL1, SATB2, SEC24B, SEMA3A, SERPINB4, SHCBP1,
SKP2, SLC2A3, SLC35D1, SLC5A6, SMAD1, SMAD5, SMURF2, SNAP23, SNCA, SOBP, SORD, SORL1, SPINK1, SPR, SPRR3, SRGN, STEAP1, STK10, STXBP6, TCF7, TESC, TFPI2, TGFB3, TGM2, THBS4,
TLK2, TNC, TNIP1, TNS3, TPSAB1, TPSB2, TPST2, TRAPPC3, TRIB2, U2AF1, UBE2G2, UBE2S, UBQLN2, UBR7, UGCG, WFDC2, WWC1, ZC3H4, ZCCHC24, ZMYM2, ZNF652, ZNF721

Down-regulated or lower (242):
ABCA8, ACADVL, ACSL1, ACSM3, ACYP2, ADA, ADAM28, ADAMDEC1, ADAMTS1, ADAMTS5, ADRA2A, AGTR1, AHR, AKAP12, AKR7A3, ALDH1A1, ALDOB, ANG, ANK3, ANXA10, ANXA4, ARFGAP3, ASAP2, ASNS, ATF3,
ATP8A1, AZGP1, BHLHE41, BLNK, BSCL2, CA2, CALML5, CARTPT, CCL2, CCL8, CD164, CD58, CDK6, CDKN1A, CDR2L, CFH, CHGB, CLDN8, CLEC3B, CLGN, CLTB, CLU, COL4A5, CPB1, CPVL,
CRYAB, CTNND1, CTSF, CXCL10, CXCL11, CXCL14, CYBRD1, CYFIP1, CYP1B1, DAPK1, DCLK1, DCN, DDIT4, DDX3X, DEGS1, DEPP1, DLK1, DNAJC12, DNAJC6, DNM1L, DPYD, DRC9, DSE, DSP, DST,
EFNA1, ELP5, ENPP4, EPB41L3, EPS8L2, ERMP1, ETS2, F13A1, FGF9, FKBP1B, FLT3, FMO1, FOLR1, FTH1, GABRP, GALNT3, GAS1, GATM, GBP1, GCH1, GOLGA8A, GOLGA8H, GRIA2, GTPBP8, HDAC9,
HEATR1, HMGA1, HMGCS2, HNMT, HOXB6, HOXC6, HSD17B2, IDO1, IGF2BP3, IGFBP2, IKZF1, IL15, INPP5A, INSM1, IRF6, ITGBL1, ITPRID2, KCNJ2, KLF4, KLF6, KLHDC2, KLK5, KRT23, KRT7, LAP3,
LAT2, LEPR, LIMCH1, LIMK2, LOX, LY75, MAP3K5, MAP7, MAPK6, MARCKS, MCOLN1, MFAP5, MLF1, MTMR11, MYO6, NBPF10, NDRG1, NELL2, NLGN4X, NOL3, NTRK2, NUPR1, OBSL1, OGFOD3, OPN3,
OPTN, OSBPL1A, OXTR, PAN2, PBX3, PCK2, PCNA, PCSK1, PDCD4, PDGFD, PDGFRL, PEG3, PERP, PEX11A, PHYH, PIEZO1, PIP, PLAAT3, PLAAT4, PLAGL1, PLCL1, PLEKHA1, PLXNC1, PMP22, PPL,
PROCR, PROM1, PRSS21, PYGB, RAB11A, RAB40B, RAB4A, RARRES1, RBM47, RCAN2, REEP1, RNASE1, RNASE6, RND3, RTN1, RTN2, RUFY3, S100A14, SAV1, SCG2, SCGB1D2, SCGB2A2, SELENOP, SERPINA3, SERPINA5,
SERPINB5, SERPINB6, SERPING1, SFRP4, SH3YL1, SHTN1, SIAH2, SLAMF7, SLC31A2, SLPI, SMPDL3A, SOCS2, SPATS2L, SPINT2, ST6GALNAC5, STMN2, STON1, STS, TAGLN, TBC1D8, TENT5A, TFEC, TFF1, TGFBR3, TIMM9,
TLR4, TM4SF1, TM9SF3, TMEM176B, TMPRSS3, TNFSF4, TOX3, TPD52, TPD52L1, TPM2, TPM4, TYMS, VEGFA, VLDLR, VNN1, WT1, YBX3

Gene list: Roxatidine
